Organism: Homo sapiens
Source: Enrichr library LINCS L1000 Chem Pert Consensus Sigs
Set type: genes differentially expressed after treatment with a drug or compound
Resource: https://maayanlab.cloud/sigcom-lincs/#/Download

Up-regulated or higher (249):
PCSK5, SFRP4, RRBP1, TMEM97, TM4SF1, DPT, TRIO, LDOC1, MYO5C, SIRPA, FGFR1, EPHA3, LGR4, DLD, PCDH9, PGD, ELAC2, MFAP5, PEG10, TKTL1, NFIB, HSPH1, GRK5, RGS5, CCR2,
PDGFRL, TGFBR2, AKR1C1, DOCK4, ZBED2, TGFBR3, PIK3CD, ESPL1, KANK1, SCNN1A, RPS4Y1, FEN1, PFKFB3, PANK2, FBN2, MYO10, IL6ST, FBN1, STIP1, GLS, SMARCA1, DKK3, RBPMS, KRT7, NASP,
OSBPL10, PIP, GNG11, PLAAT3, TNXB, ATP2A2, IKZF1, TLR2, SLC27A3, CASP10, PTGIS, MTUS1, CFB, BMI1, RERE, NAA16, RAD51AP1, SFRP1, FANCI, AKR1C2, INSIG1, PNN, FMO2, GALNT14, TNS1,
KIF1B, DOCK9, CYP1B1, GABRE, OGN, MN1, FGD6, ACSL1, AQP1, AHNAK2, PBX1, LRIG1, IDH1, NOP56, ORC6, SLC20A1, RRS1, SORBS1, LUM, LPIN1, IGF1, NRIP1, LHFPL6, UGDH, TCF4,
TACC2, KLHL21, CX3CL1, TOP2B, GNAS, SGCE, NOTCH2, DHCR24, SLIT2, HOXC10, AKR1C3, APBB2, ITIH5, CEP170, ECT2, C2CD5, IRAK1, SQLE, FBLN1, HSPA6, COL15A1, TACSTD2, TMCC1, RNF34, DACH1,
TPSB2, ASPN, KIF18B, OMD, SNRK, PHF10, MELK, MET, PPP1R1A, PPL, PLIN1, SRSF1, CHST15, CD36, ITSN1, EGFL6, DPYSL2, ST6GALNAC5, CHRDL1, NAV2, RFX5, L1CAM, ASPM, DNM1L, CRISP3,
ATP1A2, CDH5, CFD, FCGR2C, PDE10A, COL4A6, CXCL11, MAT2A, DCBLD2, MGLL, MAGEA3, DCN, TGM2, KIF16B, CREB1, APOD, NSDHL, CHTOP, ZBTB18, KIF14, ADGRF5, HSPA1A, NXN, RIN2, SOAT1,
TNS3, CILP, VTCN1, EXOSC10, ADGRL2, KRT14, TLR4, RBM34, SEMA3C, PXDN, TLE4, HMGN3, MFAP4, PSMD2, MCM7, AP3D1, GPRC5B, ANK2, BICC1, MRPS2, ACKR3, CLIC5, MYH10, CCL8, ADIPOQ,
AMIGO2, ALDH1A1, TPSAB1, HMGCS1, EIF4G3, SEC14L1, IGF2BP3, PLCB4, NOTCH2NLA, SLPI, DCLK1, NKTR, SUN1, DUSP7, SAP30, IFRD2, PTHLH, PPFIA1, HOXB2, PAFAH1B1, TRAM1, ACSL3, NACC2, DKC1, TFPI2,
MAGEA6, MMD, LUC7L3, SLC29A1, MAGED1, GPX3, PDGFD, SYNPO, NUP107, ARID4B, TXNDC9, PLEKHM1, AOC3, UTRN, SCD, CXCL14, FABP4, NSFL1C, SYNM, TRIM37, SUV39H1, DTL, PCNA, PDGFC

Down-regulated or lower (246):
ABHD6, ACOT13, ACSL5, ACTA2, ADH1C, ALCAM, ALDH5A1, ANK3, ANXA2, ANXA6, AOC1, APOA2, APOBEC3B, APOBEC3G, APOC2, ARG1, ARPC3, ATF3, ATP10B, AZIN1, BAALC, BAMBI, BCL2A1, BEX1, BEX3,
BTG1, CA2, CA4, CAMK2N1, CAPG, CAPN9, CCL4, CCN1, CD27, CD3D, CD3E, CD52, CD83, CDH3, CDKN1A, CEACAM5, CEMIP, CHI3L2, CHL1, CHMP1B, CHMP2A, CHMP6, CIAO2B, CLCA1, CLCA4,
CLDN7, CLDN8, CLEC11A, CLIC1, COL6A2, COX4I1, CRABP1, CRK, CST7, CTSW, CXCL8, CYBA, DAXX, DEFB1, DHRS7, DIO1, DKK1, DLK1, DNAJC7, DNASE1L3, DUSP2, DUSP5, E2F2, EAPP, ECI1,
EEF1A2, EGR1, EGR3, EIF5A, ENC1, ENDOD1, EPB41L4B, EPCAM, EPHA4, ETFB, F12, FABP1, FAIM, FAM162A, FAM8A1, FAR2, FCGBP, FMO4, FMO5, FOS, FOSB, FOSL1, FSCN1, GADD45A, GADD45B,
GDF15, GLTP, GPA33, GPX2, GSTZ1, GTPBP8, HERPUD1, HLA-DOB, HPGD, HSD11B2, HSPA8, HSPB1, ID1, ID3, IER2, IER5, IFI27, IFITM1, IFITM3, IFT52, IGFBP2, IL2RG, IQGAP2, ITM2C, JOSD1,
JUNB, KLF10, KLF2, KLF4, KLF6, KRT10, KRT19, KRT20, LBH, LGALS3, LGALS4, LGMN, LY75, MAFF, MAP1LC3B, MAPT, MARCKSL1, MFAP3L, MMP12, MMP3, MMP9, MRPL23, MRPS16, MS4A12, MUC2,
MYL12A, MYL12B, MYLK, NDFIP1, NDRG2, NDUFA3, NDUFA7, NDUFB5, NEBL, NR1H2, NR4A1, NR4A2, NUDT4, NUPR1, NUSAP1, OXR1, P4HA1, PADI2, PAH, PARM1, PCK2, PECR, PEG3, PHLDA1, PHLDA2,
PIGP, PLEKHF2, PLGRKT, PLPPR1, PPDPF, PPP1R15A, PRKACB, PRKCQ, PROM1, PRR7, PTX3, RAB13, RAB25, RASGRP1, RBP1, RGCC, RGS4, RHOB, RHOC, RNASET2, RSL24D1, S100P, SAT1, SATB2, SCD5,
SDHD, SELENOP, SELENOW, SELL, SERPINF1, SLC1A1, SLC26A3, SLC2A10, SLC4A4, SLC5A6, SLC67A1, SNAP25, SPINK4, SPON2, SRPX2, STK17A, SYT1, TARBP1, TCTA, TCTN2, TF, TFF3, THBS1, TIMM8B, TMED9,
TMEM14B, TMSB15A, TNFAIP3, TOX, TOX3, TP53, TPM4, TRPV2, TSC22D1, TSPAN31, TSPAN5, TSPAN6, TUBB2A, U2AF1, UBE2S, UGT2B15, VSNL1, ZFP36, ZG16, ZIC1, ZMAT3

Set: Bifemelane
